Organism: Mus musculus
Source: Enrichr library Gene Perturbations from GEO
Set type: genes differentially expressed after knockdown, knockout, mutation or overexpression of the named gene
Resource: http://www.ncbi.nlm.nih.gov/geo/

Up-regulated or higher (433):
1110032F04Rik, 1110059G02Rik, 1600012H06Rik, 1700023H06Rik, 1700025G04Rik, 1700066M21Rik, 1700123O20Rik, 2810427A07Rik, 2900016J10Rik, 3110005L24Rik, 3110035C09Rik, 3830612M24, 5830427D02RIK, 9130008F23Rik, 9430034N14Rik, A430061O12Rik, Abcd3, Abcg2, Abhd6, Acp3, Actr6, Acvr1, Adam9, Adgrd1, Adrb1,
Afap1l1, Ahr, Akr1c18, Alcam, Aldh1a7, Ank, Ankrd37, Aplnr, Appl1, Appl2, Arid1b, Arl4c, Arl6, Armc8, Armcx1, Armcx2, Arrdc3, Arxes2, Asnsd1, Aspn, Atg10, Atg4c, Atp10d, Atp11a, Avil,
AW549877, B230337E12Rik, Bace2, Bach2, Basp1, BB212172, BC005537, BC046401, BC052040, Bcl2l15, Bco2, Bcor, Bmi1, Bpnt2, C030046G05, C130015C19, C1qb, C1qc, C230098O21Rik, C630043F03Rik, C77673, C79242, C9orf72, Calcrl, Camkk2,
Capn2, Casp4, Casp8, Cav1, Cav2, Cbfb, Cblb, Cbr3, Ccng2, Cd164l2, Cd33, Cd48, Cd69, Cdc50a, Cdk17, Cdk19, Cdk20, Cdkn1c, Cdkn2b, Cep83os, Ch25h, Chil3, Chn2, Cited4, Clcn4,
Cldn34c1, Clec10a, Clec4e, Clec7a, Clmb, Cln5, Cltrn, Cnep1r1, Cnot6l, Col11a1, Coro2b, Coxfa4l3, Cpe, Crisp1, Csnk1g3, Csrnp2, Cth, Ctnnbl1, Ctsc, Ctsl, Cxcl10, Cxcl3, Ahrr, Cyp4v3, D530037H12Rik,
D930050J11, Dab2, Dach1, Dach2, Dcaf12l1, Dcbld1, Dclk3, Decr2, Dennd5a, Dip2c, Diras2, Disp1, Dmrta2, Dnaja2, Dram2, Dtwd2, Dtx3l, Dubr, Dusp22, Dync1i2, E130308A19Rik, Echdc1, Eeig2, Efr3a, Ehd4,
Emp1, Epm2aip1, Erc2, Ermp1, Esyt2, Etnk1, Fabp5, Fam110c, Fam168b, Fam219a, Fam221a, Fbxo11, Fbxo33, Fbxo8, Fgf13, Fggy, Fgl2, Fnbp1l, Fnip2, Fos, Foxn3, Fst, Fyn, G3bp2, Gab1,
Galnt1, Galnt2, Gcnt1, Ggh, Gimap9, Glce, Glis3, Gm17767, Gm19434, GM19491, Gm4596, Gnai1, Gpat3, Gpr137b, Gpr137b-ps, Gpr34, Grb14, Gtf3c4, H2-T11-ps, Hal, Hapln1, Hbb-y, Heca, Helz2, Higd1c,
Hmgn3, Homer1, Cpd, Hpgds, Hpse, Hspa1b, Ift70b, Il15, Inpp1, Inpp5f, Insm1, Ints2, Ipp, Iqschfp, Irf8, Isg15, Isoc1, Itfg1, Itga6, Jun, Kbtbd7, Kctd12, Kdsr, Khdrbs3, Kif21a,
Kif26b, Klhl2, Klhl42, Klrb1f, Kynu, Lactb, Lamp2, Lbh, Ldlrad3, Ldlrap1, Lipo1, Lmtk2, LOC100502705, LOC106740, LOC545086, Lpar6, Lpl, Lrrc58, Ly6a, Ly75, Ly96, Mab21l1, Magee1, Mamdc2, Manba,
Maob, Map2k6, Map3k1, Mbd2, Mbtps2, Mctp1, Mcub, Mdfic, Memo1, Mex3b, Mfhas1, Mid1ip1, Milr1, Mirt1, Mlx, Morn4, Mtmr7, Myadm, N4bp2l1, Nalf1, Nbea, Nceh1, Nectin2, Nemp2, Neurl3,
Nherf4, Nicn1, Nipa1, Nlk, Nlrp12, Nlrp6, Nlrx1, Notch1, Npepps, Nrbf2, Nrep, Nsmaf, Nudt4, Nxt2, Oasl2, Olfm1, Olfm2, Olfml2b, Oxsr1, P2ry10, P2ry14, P4ha2, Pank3, Parm1, Parp12,
Pawr, Pcmtd2, Pcyox1, Pde12, Pde3b, Pdpk1, Pgap4, Pgcka1, Phlpp1, Pik3c3, Pir, Pla2g7, Plcxd2, Pld4, Plekha2, Plod2, Ccn3, Pou6f1, Pparg, Ppargc1a, Ppp1r3b, Prkaa1, Prkci, Pkd2, Prom1,
Prxl2c, Ptger2, Ptgr3, Ptprf, Rab11a, Rab28, Rab33b, Rab3ip, Rab40b, Rab5a, Rab6a, Ranbp9, Rap2c, Raph1, Rbak, Rbm11, Rbms1, Redrum, Reep3, Rgs18, Rgs7bp, Rnf144b, Rnf145, Rnf19b, Rnls,
Robo1, Rp2, Rprm, Rps6ka6, Samtor, Satb1, Serinc1, Serpinb8, Sgce, Sgms2, Spp1, Sgpp1, Six1, Slc12a2, Slc16a7, Slc23a2, Slc25a24, Slc25a46, Slc26a1, Slc30a4, Slc31a1, Slc35d2, Slc36a4, Slc5a11, Slc66a3, Slc9b2,
Slpi, Smagp, Smim13, Snap91, Snrk, Snx14, Snx27, Snx7, Socs2, Socs6, Sorl1, Sppl2a, Spsb4, Sptssa, Sptssb, St8sia4, Stk26, Stk39, Sucnr1, Susd2, Tanc1, Tasp1, Tbc1d19, Tcf4, Tcf7l2,
Tdrp, Tesk2, Tfcp2, Thy1, Tifa, Tifab, Tle1, Tmt1a, Tmx3, Trappc2, Trpc6, Trpv2, Tspan12, Ttc39b, Tubgcp3, Ugt1a10, Uprt, Usp38, Vbp1, Vegfc, Vwf, Wasf1, Wdr7, Wwc2, Zbtb18,
Zdhhc2, Zfp1006, Zfp133-ps, Zfp326, Zfp512, Zfp518b, Zfyve21

Down-regulated or lower (167):
1700097N02Rik, 4930438A08Rik, Ada, Prg3, Alad, Ankrd63, Ankrd9, Arhgdig, Asb2, Atp1b1, Avpi1, B3gnt7, B4galnt4, Baiap3, Batf3, Btla, Card10, Cass4, Ccl3, Ccl4, Ccl6, Ccl9, Cd79b, Chac1, Cldn13,
Clec11a, Clec4a3, Clnk, Clu, Cma1, Col18a1, Cpa3, Cpne5, Cracr2b, Crip1, Cst7, Ddc, Dipk1b, Dkkl1, Dmkn, Dok2, Dusp2, Ecm1, Endog, Epx, Ethe1, F13a1, Fbp1, Fcgrt, Fcnb,
Fgf3, Furin, Gfi1, Gjb3, Gm17586, Gnl2, Gnl3, Gp1bb, Gp9, Gpc1, Gpx3, Gtf3c3, Gzmb, H19, Hba-a1, Hbb-b2, Hmgn5, Hrc, Id2, Il1r2, Il4, Il6, Kcng2, Kcnk12, Lat,
Ldhc, Lilrb4a, Lipg, Lipt2, Lrg1, Ltc4s, Mcpt2, Mcpt8, Mcrip2, Mgl2, Mki67, Mns1, Mogat2, Mphosph10, Ms4a2, Mtif2, Ndc80, Ndrg2, Nherf2, Nkg7, Npl, Tec, Nucb2, Oaf, Oosp1,
P2ry6, Padi2, Parp8, Pdia2, Pdxk, Perp, Pglyrp1, Pglyrp2, Phlda2, Pira1, Pkdcc, Plek2, Polr1e, Ppp1r14a, Prodh, Prss16, Pum3, Pxdc1, Rapgef3, Rapsn, Rasl11b, Reck, Reep6, Rgcc, Rnd1,
Rogdi, Rtkn, S100a6, Sapcd1, Scnn1a, Selenom, Selp, Septin5, Sh2d5, SIGLEC5, Siglecg, Slc28a2, Slc2a6, Slc35d3, Slc38a5, Slc45a3, Slc52a3, Slc6a12, Slc6a13, Slc6a4, Smad6, Smim5, Spns2, Spns3, St14,
Stag2, Stap2, Stat4, Stx3, Tacc2, Tmem119, Tmem53, Tnfsf13, Tpsg1, Trgv3, Trgv4, Tspan4, Tspoap1, Tuba8, Unc119, Wfdc21, Wnk4

Gene list: Pou4f1 KO mouse GSE19997 sample 2947
Study: GSE19997
